Organism: Homo sapiens
Source: Enrichr library LINCS L1000 Chem Pert
Set type: genes differentially expressed after treatment with a drug or compound
Resource: https://clue.io/

Up-regulated or higher (161):
AASS, ADAMTS7, AFF1, AGER, AKAP13, ALG12, ANGPT2, ARFGAP1, ARHGAP19, ATP5MJ, ATP6V0A1, ATP6V0A2, BBOX1, BCKDHB, BCL7C, BEX4, C1orf116, CALHM2, CASP1, CCL17, CCND2, CDH3, CDV3, CEP104, CLIP1,
CMAS, COPS8, COPZ1, DDX31, DICER1, DKFZP434A062, DMWD, DNMT1, DTX2, DYRK2, EPOR, ERG, EXT1, FBXO7, GALR2, GJD2, H2BC4, H2BC8, HACL2, HFE, HMGA2, HNF4G, HNRNPA3, HOMER2, HSP90B1,
HSPH1, HUNK, HUS1, ID4, IFI44L, IFNW1, IGHM, IL27RA, INF2, INKA2, INPP5B, IPO7, IPPK, IQCH, ITGB3, ITPR1, JMJD7, JUN, KAZALD1, KCNA6, KCTD7, KIAA0894, KNG1, LAMB3, LDLRAP1,
LOXL2, LRFN4, MAB21L1, MACIR, MAP2K2, MAP4K1, MAP7, MAPK1IP1L, MEAK7, MEIS3P1, MELK, MPP3, MPZL1, MT1G, MTMR7, NASP, NBR1, NCR3, NEU2, NOX4, NPAS1, NPDC1, NPFFR1, NR2E3, NR2F6,
NR3C1, NR3C2, NRG1, NRXN2, NTRK2, NUDT9, ODR4, P4HA2, PARD3, PATJ, PCNA, PDE4DIP, PGAM1, PHGDH, PIP4K2A, PNMA2, POU3F2, PPFIBP1, PPFIBP2, PPIA, PPID, PRDM5, PRPF18, PRR14, PSORS1C2,
PTK2B, PTMA, PTPN13, PTPRJ, PVR, RAD50, RASL12, REEP4, RPA1, RREB1, SFRP1, SPSB3, STX11, SUV39H1, SYTL2, SZRD1, TAF1A, TANK, TBC1D1, TCP10L3, TCP11L1, TDRD3, TFAP2A, TG, TIMP3,
TJAP1, TLK1, TSKU, UBAP2L, UBR7, VHL, WFDC8, ZBTB24, ZFAND5, ZKSCAN4, ZRSR2

Down-regulated or lower (99):
ABLIM1, ACAT1, ACHE, ACO1, ACTL8, ACYP2, ADAMTS12, ADAMTS2, ADH7, AMBN, ANO1, AQP1, ARF1, ARFRP1, ARID5B, ARMC9, ARRB2, ARTN, ATP6V1D, ATXN3L, ATXN7L1, BABAM2, BCAT1, BNIP3, BUB1,
CACNB1, CASP6, CCDC93, CCN2, CD24, CD68, CD7, CEP135, CEP83, CHI3L1, CLCN4, CNDP2, CPSF1, CRYZL1, CSH1, CSNK1G1, CYB5R2, CYB5R4, CYP2A7, CYP3A43, DAG1, DDX3X, DEPDC5, DNAAF2, DNAJC2,
DNM1, DOT1L, DSCR4, DYNLL1, EHBP1, EPB41L2, EPHX2, ESS2, ETS2, ETV1, EXOC7, FANCI, FBRS, FH, FLOT1, FMO2, FOS, GATA2, GATA3, GRTP1, GZMB, H3C8, HADHB, HAND2, HBS1L,
HCG4, HSD17B12, ICAM3, IFNA2, IL4R, LHX1, LOC100499177, MAPKAPK2, OPLAH, PDLIM1, PLAAT1, PTK2, QTGAL, RLBP1, RNH1, RXYLT1, SEC61A2, SMNDC1, SNTB2, TMCO1, TNFRSF4, TRIM23, TSR3, ZNF451

Gene list: CPC006 THP1 6H-curcumin-48.0
